Gene list: Dj-1 Park7 Metabolites Ilcs GSE155739 1
Species: Mus musculus
Database: Enrichr library RNAseq Automatic GEO Signatures Mouse
Study: GSE155739
Set type: genes differentially expressed between conditions of a GEO RNA-seq study

Up-regulated or higher (250):
2310009B15Rik, 2310033P09Rik, 2610524H06Rik, Grp, Abcb1b, AC168977.1, Acat3, Adrm1, Aen, AI464131, Aip, Ankzf1, Arhgap35, Atp11a, Atp5me, Atp5mj, Atp6v0e2, Blvrb, C130074G19Rik, Cachd1, Cartpt, Casp3, Cav1, Ccdc167, Cd160,
Cfap410, Cfap68, Chrna6, Clic5, Coa8, Cops9, Cox5b, Cox7a1, Cpne8, Cptp, Cryz, Ctdnep1, Dcp1b, Dctn3, Ddc, Dennd10, Dera, Hrh2, Dimt1, Disp3, Dnajc4, Dph6, Drp2, Dqx1, Eif3k,
Eif4a3, Elf5, Elovl2, Eme1, Ephx2, Erap1, Esam, Etf1, Exosc5, Fam114a2, Fau, Fbxo30, Fcrl2, Fgd2, Fkrp, Flcn, Flywch1, Gfer, Cycs, Gm2026, GM20388, GM20678, Gm3512, Gm4924, Gmpr2,
Gng4, Gpr180, Gpsm1, H2-T7, Hhatl, Hic2, Hmgn2, Hras, Hspbp1, Idnk, Ifngr2, Ing4, Ints12, Iqcc, Irgq, Jmjd6, Kank4, Kat14, Kcns3, Kcnt2, Kctd4, Kif9, Klc4, Klf5, Lipa,
Lsm7, Ly6a, Mamdc4, Mark3, Mars2, Mat2a, Mcfd2, Med18, Mertk, Mettl3, Mmel1, Mmgt1, Mn1, Mpg, Mrfap1, Mrpl37, Mrpl39, Mrpl52, Mrpl54, Mrrf, Msh2, Msmo1, Mtfp1, Mydgf, Myg1,
Myo16, Nacad, Nanos1, Naxd, Nbdy, Ncbp2as2, Ncln, Ndufb7, Ndufs6, Ndufs7, Nhs, Nipa1, Nkain3, Nkx1-2, Noct, Nos3, Nosip, Ntmt1, Nubp2, Orc4, Oxnad1, Oxtr, P4hb, Padi2, Pcolce2,
Pigh, Pigx, Pih1d1, Pitx2, Poc1a, Poglut3, Poll, Polr1f, Pomk, Ppdpf, Prpf31, Psmb10, Psmc4, Pwp1, Rab34, Rab7b, Recql, Ret, Rfc5, Rhobtb1, Rhobtb2, Ric8a, Rmi2, Rnaseh2a, Rnf144b,
Rnf149, Rnf168, Rpl10a, Rpl23a, Rps12l1, Rps17, Rps28, Rps29, Rps5, Rpusd1, Rrp1b, Rspo2, Rtn4ip1, Sarm1, Sbf1, Sdr39u1, Serpina3n, Sfxn4, Sh3bp4, Sh3rf1, Shf, Sir2l1, Slc25a15, Slc25a18, Slc30a1,
Slc30a6, Sat2, Slc39a11, Slc39a7, Slc6a3, Slitrk5, Smarcd3, Smim20, Smtnl2, Snapc4, Snrpa1, Spr, Stxbp2, Synb, Tapbp, Tbc1d22a, Tbx3, Tfam, Tfap2b, Th, Tinf2, Tmem160, Tmem18, Tmod1, Trmt61a,
Tspan6, Txnl4a, Tysnd1, Uck2, Unc13a, Uqcc1, Uqcc3, Uqcr10, Uqcr11, Usp10, Usp39, Usp50, Vcf2, Vipas39, Washc5, Yif1a, Zbtb14, Zbtb34, Zc3h14, Zc3h7b, Zfand2a, Zfp229, Zfp280b, Zfp646, Zfp968

Down-regulated or lower (250):
Ctu1, CH25-588N10.2, Cep170, Cul4b, Ptma, Cfap74, Angpt1, Plod3, U2af2, CAAA01180111.1, Atp11b, Grid2, Pfn1, Gpc6, Dnaaf11, Mboat2, Lrp6, Kmt2d, C1ql1, Polr2a, Smpd5, Zfp37, Kdm1a, Fam120c, Galnt1,
Smg1, Xrn1, Tmf1, Mob3a, Med15, Gemin8, Slc4a4, Golga5, Gm4076, Gm10297, Ubxn7, Fgfr1op2, Utp18, Rps2-ps10, Gm6480, Egfr, Cpeb2, Bub3, Trank1, Vim, Vegfc, mt-Atp8, BC064078, Cobll1, Parp14,
Dtd2, Rrm1, Mafg, Gsk3a, Ahctf1, Ttc39b, Cdc14a, Gm10277, Zbtb7b, Zkscan8, Kcnh1, Brwd3, Gm12294, Cebpg, Atg16l1, Rpl21-ps6, Tagln, Gm18716, Ankrd28, St7, Cpped1, Rsl1d1, Map3k12, Gpaa1, Elp6,
Ccdc47, Il16, Kl, Rap2a, Tspyl5, Ahrr, Ust, Frmd4b, Vwa7, Prdm2, Chmp1b, Ptchd1, Tmem237, Cep76, Clasrp, Mapk8ip3, Tvp23a, Myo1e, Lbr, H2ac25, Stag2, Iqgap1, Dact1, Camta1, Ptk6,
Cdc42bpg, Rbm6, Manea, C920009B18Rik, Zfp574, Vps33a, Elapor2, Klhl7, Hnrnpm, 2010315B03Rik, Mkrn2os, Flywch2, Igf1r, Snap23, Vps13b, Gm6525, Mia, Selenoi, 1810024B03Rik, A330044P14RIK, Zfp280c, Usf1, Shtn1, Zfp266, Ppp1r1b,
Park7, Cdk13, Erbin, Gm38393, Ppm1g, Rpl19, Palld, Bid, Patl1, St3gal1, Cd302, Eif4enif1, Nudcd1, Hmgb2, Rictor, Atp1a3, Srsf10, Plekhf2, Trnt1, Ackr1, mt-Nd6, Osgin2, Myef2, Ppp4r3a, Nckap5,
Rbm12b2, Setd1a, Gxylt1, Lcor, Mad2l1, Rnf146, Gm12586, Emg1, Ilf3, Ttc7, Ccdc116, Zfp652, Cdk19, mt-Nd5, Triqk, Trim12a, Appl2, Smchd1, Pgd, Phlda3, Hnrnpa0, Paqr5, Anapc10, Entpd2, Slc35e1,
Smarce1, Uty, GM42742, Cdkn1b, Srrm4, Trim35, Mgat3, Cd33, Cdc23, Ankrd16, Hhip, Nfatc3, Igfbp5, Wdr75, Syne2, Dhdds, Pde4c, Zic2, Racgap1, Fanca, Rere, Mink1, Aldh16a1, Lyst, Gstcd,
Adgrg2, Zfp160, Cdadc1, L2hgdh, Fam53c, Nrf1, Itpr1, Tet3, Tet1, Fxr2, Penk, Stk24, Grk1, Dennd4c, Ckb, Exoc6, Zfp472, Lmtk2, Zfp90, Brpf3, Max, Glmn, Agk, Gm10222, Sirt1,
Gm9938, Tob1, Pax6, Oxsm, Tjp1, Fam169a, Crtc2, Mzt1, Spty2d1, Sfpq, Rims2, Vamp3, Alpl, Lca5l, mt-Nd2, Scamp4, Copb2, Sumf2, Pramel12, Thrap3, Slco6c1, Tulp3, Pms1, Zic5, Ube2t
